Organism: Homo sapiens
Source: Enrichr library LINCS L1000 Chem Pert
Set type: genes differentially expressed after treatment with a drug or compound
Resource: https://clue.io/

Up-regulated or higher (61):
ADAM10, ADGRE5, ASNS, ATF4, C14orf132, CA2, CARS1, CBS, CCNB1IP1, CEBPB, CTH, CTSL, CYP1B1, DDIT3, DDIT4, EDNRB, EIF4EBP1, EPRS1, ERBB3, FDFT1, FTH1, GSDME, HMGCS1, KCNJ16, MME,
MTHFD2, MYO10, NQO1, NUPR1, PCK2, PDGFA, PHGDH, PLA2G7, PLAC8, PSAT1, PSPH, PTGDS, RARRES1, S100P, SCD, SHTN1, SLC1A4, SLC3A2, SLC7A1, SLC7A11, SNHG32, SQSTM1, SULT1C2, TBC1D4, TCFL5,
TFE3, TFPI2, TKT, TRIM2, TSC22D1, TXNRD1, VLDLR, WIPI1, YARS1, ZCCHC24, ZNF91

Down-regulated or lower (57):
ABCD3, APOBEC3B, BIRC5, CA12, CADM1, CCN1, CD59, COL1A1, CYP4B1, DCN, DPYSL3, DRC9, EFEMP1, ESR1, F13A1, FBN1, FBXL12, FRY, GJA1, GRWD1, GSTA1, H2BC8, HLA-DQB1, HPGD, HSPA8,
HSPH1, IGFBP5, ISG15, LGALS1, LGALS3, LTBP1, MPZL2, MS4A6A, MT1E, NDP, NLRP2, PLA2G2A, PPP1R3C, RHOB, S100A4, SCGB1A1, SDC2, SERPINE1, SHC1, SPINT2, SPOCK1, SPP1, SPTAN1, ST14, TAGLN,
TAGLN2, TGFBI, TNC, TPPP3, TUBA1A, TUBA4A, YWHAE

Gene list: LJP009 HEPG2 24H-dasatinib-10
